BRD-K48691065
Homo sapiens, Harmonizome dataset LINCS L1000 CMAP Chemical Perturbation Consensus Signatures

Set type: small molecule perturbation
Association: gene-small molecule associations by differential expression of gene following small molecule perturbation
Measurement: gene expression by L1000 assay

Increased expression (321):
RPS23, RPL41, RPS18, RPL7A, RPL23A, SSH1, TNFAIP1, MAPK14, ZNF106, LRP8, ELK4, TYRO3, RPS10, RNF8, UNC119B, TNPO2, RTF1, TSPYL4, EHBP1, RPL21, NEO1, CTRL, DENND4B, PLCB2, MSL3,
BEX3, RXRA, BCL2L2, WDR59, R3HDM1, NOX5, AVEN, SIK2, RPL31, RPLP0, ABCC10, PAIP2B, FAM20B, MDN1, DST, PALB2, TDP1, GBP1, RABGAP1, AARS1, USP6NL, ZNF609, YIF1B, POGK, EIF4ENIF1,
IGFALS, TGM2, MYH10, ATAD2B, RPL39, PHKB, TET3, TRAM2, INS, NOTCH3, RRP1B, CFL1, TP63, RNF111, DVL3, MACROH2A2, NKX2-1, MAP2K1, TRAPPC10, ARID3A, RPAP1, SYNRG, GYG2, ASXL2, USP25,
METTL13, DTX3, MTMR1, SETD1A, SPHK2, BRD3, KLC2, MTHFSD, GTF2IRD1, NF1, SRPK1, TRIM44, CDC42BPB, PBX2P1, NOTCH2, ZCCHC24, RPL27A, DUSP7, DOLK, RHBDF1, GCNT1, RAB22A, RPS24, LARS2, HERC1,
THADA, NIN, GPR107, MTOR, DDX42, PDXDC1, EPB41L4B, MAN1A2, SLC9A5, AFG2B, PSMD7, CYP26A1, ABI2, PITRM1, GSPT2, SEC63, CPA1, TCEA2, FSCN1, R3HDM2, SMARCD1, UPK1B, TMCO6, OR7A10, CELP,
DHX16, CUL7, ZNF672, MBTPS1, NAA60, CTF1, MXRA8, TATDN2, FAM222B, ZC3H14, PURA, C6orf47, PIP4K2B, BACE1, ANKRD17, CDC42BPA, TGOLN2, DHRS1, RPL32, IQGAP1, KMT5B, MDFIC, TMEM43, C11orf24, RAPGEFL1,
PLXNA1, RPL37A, CAMSAP1, RPL30, CYP2C19, ST7, TIMELESS, OBSL1, UPF3A, SNAPC5, ZBTB22, PNISR, MAP3K4, PDIA5, TJP1, DNAJC13, MDC1, SENP3, FASLG, STAT6, ROM1, FOXJ2, ZC3H13, SRPRA, ALDH3B1,
BTN3A3, JAK2, TUT4, EXOC2, YLPM1, SIDT2, SOX2, CHD3, QRICH1, CES1, SOD3, LMO1, SLC22A3, MUS81, HEG1, ENTREP3, VPS54, ZCCHC14, NEMF, MYO1D, LMO7, MBOAT2, DOCK2, PRDM4, MIEF1,
CLPS, KDM5B, SCARA3, DGLUCY, FGFBP1, CDK12, PLAGL2, EXTL2, USP7, ATAT1, ERBB2, ZBTB39, OLFML3, MAP6D1, STX17, ATF7IP2, PKP1, DPEP1, CUZD1, UPF1, PDX1, MED22, PAFAH1B1, GALNT10, PHF10,
SVIL, NOL6, IQCB1, HERC2, INSRR, RPLP1, TRIM27, CCDC51, ROR1, CLCC1, AQR, PDGFRB, MTARC1, NAT10, OPRK1, CRTC1, ALMS1, PSME3IP1, ATP2B4, SRF, PIK3R4, LRRC47, RPS4X, BBS1, SNTB2,
NDUFAF1, SLC16A5, TCF3, RPS14, MYL7, AGK, RAB3GAP2, KHSRP, FNBP4, FAM168B, AASS, ACSM3, VPS52, SNPH, NCOA6, SPG11, KDELR3, CEP63, ZMYM3, CHST3, GNAT1, PSTPIP2, NCOA1, FIRRM, OSBPL11,
NUP205, TMPRSS15, FAM193A, KYAT1, RPL9, POLR3E, ZBED4, AREG, PTH, ERCC3, ERLIN2, BAZ1B, MYO7A, SMAD6, FEZ2, NDUFS2, CDK13, CHERP, STK38L, ZNF236, ZNF276, RBM23, PPIA, COL5A2, ZKSCAN3,
WNT10B, TULP4, PRKD3, GLI1, KDM8, RASSF2, E2F3, PPP1R1A, CTIF, PCDHA5, MPPED1, BTN2A1, KIF2A, BICRAL, TNFSF12, GSE1, RRS1, SPRR3, TERF2, URB2, TTC17

Decreased expression (263):
NME1, MRPL12, FAM76A, FAR2, FAABTP, PEG10, ZNHIT1, P4HB, MMP27, TAS2R13, LINC00588, SNRPN, CBX8, SNRPF, ASPSCR1, KCNE4, PLA2G4C, PPFIBP1, TCP10L, ABI3BP, SCIN, EGLN3, MAGED2, MAGEB2, PXMP2,
SERPINA3, POM121L2, TMCO1, GPS1, CENPX, CT55, TMEM50A, SIRT7, PROCR, DCXR, ATP6V0B, ZNF440, SLC35F6, FRMD4A, LAMC3, LGALS13, OGFOD3, ARMC9, GRM6, ZNF345, LMAN2, ARPC1B, ETNK1, EXPH5, RBMXL2,
GAGE1, IFNA14, LRRC37A3, ENOX1, POLR2J, ZMAT5, ATF6B, H3-3B, GLB1L, SP100, NRIP3, AK5, MC2R, BUD31, VEZT, CCR8, TUBA1A, ADAMTS3, SUB1, WDR45B, RAB40B, EIF4A3, KCNK7, ULBP1, NDUFC1,
VDAC2, CNTFR, CCDC30, TUBB4A, CLCN5, NPY6RP, ACVRL1, BICDL1, PAFAH2, PYCR1, PLOD3, STC2, RALGPS2, CNGB3, L1CAM, MBTD1, FAM110B, PDCD6, GRM7, CACNB2, MXD3, UBE2S, CSRP2, TMEM51, NDUFA2,
RAPGEF4, CTNNB1, EFNA2, NBEA, CSN3, HMOX1, NPBWR2, ZFP30, ANXA2, PRKG1, SPHK1, MAB21L1, POLR1D, CST6, TBX10, CFAP20, FRMPD4, PCYT2, KITLG, ACSM1, GDNF, IFI6, YJU2, LGALS1, CADM4,
SLC4A8, SYBU, IFITM3, ZP2, PHC3, KLHL28, MRPS16, CTSL, NPY2R, SDC1, CDKN1A, RUNDC3B, MAPT, CROCCP3, OSBPL1A, LOC100130331, CADM3, ITPR2, CHD2, PLAAT2, UGCG, NRBP1, TBC1D29P, OPRPN, SLC5A4,
KRT31, IL37, DUSP21, TSPAN5, CNIH4, MYOC, HSD17B7, LGALS3, FHL1, NDUFB11, MFSD11, CHPT1, DNAJC1, NPIPB3, RBBP5, LGALSL, PLCB1, BCAP29, GAL, H2AC25, HAUS7, KLHL29, BSG, PPEF1, CTDSPL,
INSL6, SLC45A2, GPR18, SAP30BP, KANSL2, IRF7, COX6A2, RNF139, CHODL, LYL1, UNC5C, HRK, CDC42, ZNF385D, SLC22A2, CCNG2, GUK1, ABL2, ANGPT2, CYSLTR2, RORA, GRIA3, LAPTM4A, KLK5, ISOC2,
TRPC6, ARMC7, TRPM8, HNRNPL, WNT16, ATOX1, PREX2, RAB8A, NME6, FLCN, SLC29A3, KLHL1, FMO2, MSTN, ELOVL4, SGCE, GRPR, PSMD8, FAM163A, CDK6, BBS10, RAC3, S100A14, GYPC, BTBD18,
NFKB2, TCHH, CLDN8, DNAJB2, SDCBP, COQ8B, COL8A2, ZNF205-AS1, ATF3, PRPSAP1, MEG3, AMELX, TFAP2B, IFIT5, SMIM14, CNR2, MYH15, RALY, PNP, DNAJC28, HSPBP1, TMEM106C, CDKN2A, APAF1, LINC00652,
FCMR, ZBTB44, CSH1, HFE, NEU1, TECTA, NOSIP, IFNA5, GUSBP3, NUTF2, NMU, WDR70, CRYBB2P1
